Organism: Homo sapiens
Source: Harmonizome dataset CM4AI KOLF21J CRISPRi Gene Perturbation Atlas
Set type: gene perturbation
Association: gene-gene perturbation associations by differential expression of gene A following perturbation of gene B
Measurement: gene expression by RNA-seq

Increased expression (307):
UPK3A, CES5A, EPHX4, SSTR5, CCL3L3, DIRAS2, FCRL5, SPINT3, C19orf38, FBLN7, RGL4, GADL1, SFTPD, GUCY2D, MYBPC1, TOMM20L, SRMS, MYBPHL, RBM14, SPOCK2, FBXL8, SERPINA10, BSND, BTN1A1, AKR1C2,
FGL1, CD40LG, WNT3A, HES7, ZNF556, C1orf141, C9orf152, LDHC, CSNK2A3, SPACA7, ITIH6, SERTM1, ZNF804B, ZNF804A, CYP4A22, PCDHGA11, SOST, CHTF8, SPINT4, NLRP6, ACOT12, B3GNT8, NLRP10, GMFG, UBA7,
RLN1, ACVRL1, MEIKIN, TMEM82, SH2D6, NUDT18, SHE, OR5V1, LRRC63, OXT, AHSG, KRABD4, GBP6, YIPF7, SPI1, SPEM1, SPRR2F, PKD2L1, SLC2A5, LEAP2, UGT1A10, F5, ABCA9, CDKL2, CCDC42,
STING1, VSIR, SPMIP11, STRIT1, CPNE8-AS1, RPS21-DT, RAMACL, ACP7, MPIG6B, CPLANE2, AJM1, GPRASP3, CCDC198, NSG2, LOC112694756, GPR83, LRRC72, PABPC1L2A, TEX101, IRF8, KLHL31, PCDHA1, ACTL10, EFHB, OR2A1,
LOC390937, CPED1, GRXCR1, P2RY6, COL19A1, TMPRSS11D, FAM43B, OR6C3, SAMD11, C9, SAA1, UTS2, CNTFR, TPTE, AWAT1, PDZK1IP1, CXCL16, TMEM235, ANXA13, LIX1, MAG, PLEKHG7, NACA2, IL21R, WFDC8,
C11orf16, SH2D4B, TREH, TAF7L, PAGE4, GABRR1, EMP1, EMP2, FAM209B, CLDND1, KLF2, NOX1, CXCR6, ALDH3B1, APLNR, GRIN1, ZNF703, OR56A1, DYDC1, LCNL1, NXNL1, RSPH10B2, KLHL1, KCNS2, AQP3,
LYL1, BCO1, CTSF, SOSTDC1, LHX2, GSC2, NMBR, GPR150, EVI2A, GOLGA8J, CCDC178, GALNTL5, OR52N5, MZB1, GPR68, PRSS33, PRSS37, THBD, ANKS4B, LRRK2, MLIP, TBX1, UTS2B, SLCO2B1, RIPPLY2,
RASL11A, GDPD4, KLHDC8A, PRPH2, ITGA8, ESAM, DNAJC22, PRSS51, ABCA13, ABCA12, CARD6, MAPK11, HTR4, ACKR2, SUN3, C4BPA, TBC1D21, PTGDR, PRAM1, SYTL4, EPO, SPDYE2B, PRAP1, IFITM10, HEPACAM,
CHRM4, PATE2, ITPKA, DDX4, TCN1, GLT6D1, CHRNA5, AGO2, RFPL2, STAB1, TBK1, ARL10, USP28, DMXL2, GGACT, UQCRFS1, DRAP1, FXYD7, GPR75-ASB3, AIG1, TOLLIP, ZNHIT3, SZT2, COQ5, MCF2,
ARHGEF11, GUF1, FRG1, PHLDA3, CD200R1, NR4A2, TMEM255A, NAA50, ANKRD27, NFRKB, KCNQ2, CHKB, CCR9, TGOLN2, ACTA2, GPBP1L1, SPICE1, ETV5, JAKMIP2, SHISA8, ANKRD34B, ZFP42, PARK7, TSEN2, MRPL46,
TAF10, TRIQK, TIAM2, FOXO3B, LIG4, PDGFA, MYH3, SEZ6, MEP1B, DACT3, FAM78A, MOG, SLC66A1, HECTD4, LRRCC1, IGFBP2, CNOT8, GIGYF2, MTHFS, CD302, SLC44A1, PSMC4, ST3GAL5, ZC3H18, CALM3,
AKR7A2, HDDC3, ATAD2, ENPP2, CEP43, SLC39A7, FIGNL1, VWDE, HLA-C, PABPN1, RBKS, CD82, CD2AP, MOB3B, ARL17A, PTP4A2, FSTL1, RMI1, TRIM24, PHKA2, SRSF9, DNTTIP1, DYM, HMGXB3, PSMD9,
CYB561D1, VCP, RGS19, COQ9, TIGD4, PCF11, NTHL1

Decreased expression (137):
- SLC23A1 (solute carrier family 23 member 1)
- TICAM1 (TIR domain containing adaptor molecule 1)
- LGALS7B (galectin 7B)
- PRSS53 (serine protease 53)
- PCP4L1 (Purkinje cell protein 4 like 1)
- NCF2 (neutrophil cytosolic factor 2)
- DGCR6 (DiGeorge syndrome critical region gene 6)
- CLDN23 (claudin 23)
- SPINK9 (serine peptidase inhibitor Kazal type 9)
- RANBP3L (RAN binding protein 3 like)
- TMEM45B (transmembrane protein 45B)
- CLCNKB (chloride voltage-gated channel Kb)
- RGPD1 (RANBP2 like and GRIP domain containing 1)
- SULT1A1 (sulfotransferase family 1A member 1)
- CACNA1I (calcium voltage-gated channel subunit alpha1 I)
- EGFLAM (EGF like, fibronectin type III and laminin G domains)
- EBI3 (Epstein-Barr virus induced 3)
- ACADL (acyl-CoA dehydrogenase long chain)
- ARHGDIG (Rho GDP dissociation inhibitor gamma)
- ZNF98 (zinc finger protein 98)
- PCDHB14 (protocadherin beta 14)
- PCDH19 (protocadherin 19)
- RNF128 (ring finger protein 128)
- ZGLP1 (zinc finger GATA like protein 1)
- GDF5 (growth differentiation factor 5)
- NPIPB7 (nuclear pore complex interacting protein family member B7)
- LTF (lactotransferrin)
- PFN4 (profilin family member 4)
- GATA4 (GATA binding protein 4)
- IMPG2 (interphotoreceptor matrix proteoglycan 2)
- GPX2 (glutathione peroxidase 2)
- ABI3 (ABI family member 3)
- LOC122539214 (Zinc finger protein LOC122539214)
- H3C4 (H3 clustered histone 4)
- IDI2 (isopentenyl-diphosphate delta isomerase 2)
- SAMD14 (sterile alpha motif domain containing 14)
- VCX3B (variable charge X-linked 3B)
- SFRP5 (secreted frizzled related protein 5)
- KLK5 (kallikrein related peptidase 5)
- ECT2L (epithelial cell transforming 2 like)
- TIGD6 (tigger transposable element derived 6)
- PIK3IP1 (phosphoinositide-3-kinase interacting protein 1)
- FITM2 (fat storage inducing transmembrane protein 2)
- FAM169A (family with sequence similarity 169 member A)
- IFT57 (intraflagellar transport 57)
- ZMAT1 (zinc finger matrin-type 1)
- PPM1B (protein phosphatase, Mg2+/Mn2+ dependent 1B)
- PSMG1 (proteasome assembly chaperone 1)
- ZNF114 (zinc finger protein 114)
- COX20 (cytochrome c oxidase assembly factor COX20)
- SYCE1L (synaptonemal complex central element protein 1 like)
- ARHGAP24 (Rho GTPase activating protein 24)
- PAK1IP1 (PAK1 interacting protein 1)
- TRUB2 (TruB pseudouridine synthase family member 2)
- MARCHF9 (membrane associated ring-CH-type finger 9)
- SLC7A14 (solute carrier family 7 member 14)
- DNAH7 (dynein axonemal heavy chain 7)
- ITSN1 (intersectin 1)
- DNAH17 (dynein axonemal heavy chain 17)
- CSNK1A1 (casein kinase 1 alpha 1)
- FLT4 (fms related receptor tyrosine kinase 4)
- STYK1 (STY kinase 1)
- SFN (stratifin)
- APC2 (APC regulator of Wnt signaling pathway 2)
- MYDGF (myeloid derived growth factor)
- AMY2B (amylase alpha 2B)
- TSC22D2 (TSC22 domain family member 2)
- GSTM4 (glutathione S-transferase mu 4)
- AURKAIP1 (aurora kinase A interacting protein 1)
- SLC35F4 (solute carrier family 35 member F4)
- SPNS2 (SPNS lysolipid transporter 2, sphingosine-1-phosphate)
- RERG (RAS like estrogen regulated growth inhibitor)
- NGFR (nerve growth factor receptor)
- RAB11A (RAB11A, member RAS oncogene family)
- CDIPT (CDP-diacylglycerol--inositol 3-phosphatidyltransferase)
- ABHD13 (abhydrolase domain containing 13)
- FBN1 (fibrillin 1)
- GFRA2 (GDNF family receptor alpha 2)
- PDCD2 (programmed cell death 2)
- CLCN5 (Cl-/H+ antiporter 5)
- MRFAP1L1 (Morf4 family associated protein 1 like 1)
- AOC3 (amine oxidase copper containing 3)
- RNF207 (ring finger protein 207)
- SYBU (syntabulin)
- PTGES3L (prostaglandin E synthase 3 like)
- CFAP91 (cilia and flagella associated protein 91)
- TMEM272 (transmembrane protein 272)
- H2BC17 (H2B clustered histone 17)
- RPS6KA4 (ribosomal protein S6 kinase A4)
- TMPRSS2 (transmembrane serine protease 2)
- COX5B (cytochrome c oxidase subunit 5B)
- IFT25 (intraflagellar transport 25)
- HLA-DQB1 (major histocompatibility complex, class II, DQ beta 1)
- GPR157 (G protein-coupled receptor 157)
- MUC19 (mucin 19, oligomeric (gene/pseudogene))
- SCRG1 (stimulator of chondrogenesis 1)
- CIPC (CLOCK interacting pacemaker)
- HOMER1 (homer scaffold protein 1)
- ARFGAP2 (ARF GTPase activating protein 2)
- FBXO42 (F-box protein 42)
- KIAA1671 (KIAA1671)
- SAMD4A (sterile alpha motif domain containing 4A)
- PRR12 (proline rich 12)
- TJAP1 (tight junction associated protein 1)
- OTULINL (OTU deubiquitinase with linear linkage specificity like)
- MYL6B (myosin light chain 6B)
- IKZF4 (IKAROS family zinc finger 4)
- GYPC (glycophorin C (Gerbich blood group))
- MEA1 (male-enhanced antigen 1)
- ZFP30 (ZFP30 zinc finger protein)
- SLC16A12 (solute carrier family 16 member 12)
- RSPH3 (radial spoke head 3)
- XKR9 (XK related 9)
- DYNLT2 (dynein light chain Tctex-type 2)
- SLC35E3 (solute carrier family 35 member E3)
- ME3 (malic enzyme 3)
- SFXN4 (sideroflexin 4)
- NIPSNAP2 (nipsnap homolog 2)
- ZCCHC9 (zinc finger CCHC-type containing 9)
- NBPF14 (NBPF member 14)
- MMADHC (metabolism of cobalamin associated D)
- EZR (ezrin)
- NOTCH2 (notch receptor 2)
- TMEM192 (transmembrane protein 192)
- IFT80 (intraflagellar transport 80)
- POLRMT (RNA polymerase mitochondrial)
- C1orf94 (chromosome 1 open reading frame 94)
- MARCHF5 (membrane associated ring-CH-type finger 5)
- CKMT2 (creatine kinase, mitochondrial 2)
- TEX22 (testis expressed 22)
- VPS54 (VPS54 subunit of GARP complex)
- RAB9B (RAB9B, member RAS oncogene family)
- ATCAY (ATCAY kinesin light chain interacting caytaxin)
- U2SURP (U2 snRNP associated SURP domain containing)
- KLHL5 (kelch like family member 5)
- PNPLA2 (patatin like domain 2, triacylglycerol lipase)
- SMIM26 (small integral membrane protein 26)

Gene set: NES
nestin. This gene encodes a member of the intermediate filament protein family and is expressed primarily in nerve cells. [provided by RefSeq, Sep 2011] (NCBI Entrez Gene Database, 10763)
